# Validation Formalin-Fixed Paraffin-Embedded Ffpe GSE83717 1

Organism: Homo sapiens
Source: Enrichr library RNAseq Automatic GEO Signatures Human
Set type: genes differentially expressed between conditions of a GEO RNA-seq study

Up-regulated or higher (250):
ABCA5, ABCC5, ABCD2, AC131097.4, AC159540.14, ACAD8, ADAM28, ADAMDEC1, AGL, AHSA1, ALG13, ANAPC4, ANAPC5, ANKRD10, ANKRD36BP2, ANKRD36C, ASPM, ATAD2B, ATOSA, ATP8B4, ATR, BLNK, BMS1P4, BOC, BUB1B,
C1QBPP2, CAPN11, CARMIL2, CATSPER2, CCDC136, CCDC14, CCN4, CCR7, CCT6A3P, CD1C, CDCA7, CDH3, CEPT1, CFI, CHST15, CNTN3, CNTNAP3, CNTNAP3B, COL10A1, COL15A1, COL17A1, COL25A1, COL6A4P2, COL7A1, CPLANE1,
CPNE5, CPNE7, CRLF1, CROT, CTLA4, DCD, DCLK1, DDX55, DERL3, DGKI, DIO2, DOCK10, DTWD1, E2F5, EBF3, ENC1, ENTPD7, ERMARD, ESR2, EZH2, F5, FAM171B, FASTKD1, FAT2, FCRL5,
FER1L4, FGF11, FIGNL1, FMO1, FOXP3, FRA10AC1, FRG1KP, FUT8, GABRR2, GNAO1, GOLGA8J, GOLGA8N, GPR135, GPR174, GPR18, GREM1, GRIA3, HDAC9, HELLS, HERC2P9, HIBCH, IGDCC4, IGF1, IGSF9B, IKBKE,
IKZF2, INTS6L, IQGAP3, IRF4, ITGA7, ITGB3BP, JAK3, KCNN4, KIF26B, KLHL3, KNTC1, LCN10, LCN6, LDLRAD4, LEF1, LGI2, LIN52, LRFN5, LRIG3, LRRC39, MCTP1, MED12L, MEOX1, MKI67, MSX1,
MTERF1, MTX3, NAA25, NAALADL2, NBEA, NFATC4, NFXL1, NGLY1, NHS, NOVA1, OSBPL3, P2RX5, PABPC1L, PAXBP1, PDE10A, PDK1, PFN1P2, PIAS3, PIM2, PLPP5, PLXNA4, PM20D2, POLR1HASP, PRRT2, PRRX1,
PRUNE2, PUS7L, RAD51B, RALGPS2, RASA2, RHOXF2B, RNF152, RNPC3, RP11-393I2.2, RP11-495P10.10, RP11-553D4.2, RP11-55J15.2, RP11-628J14.1, RP11-705C15.2, RP11-712B9.6, RPL32P3, RUNDC3B, RUNX2, RYR3, SACK1B, SCYL3, SEC14L2, SEL1L3, SEPTIN6, SFMBT2,
SFRP2, SHOC1, SHPRH, SLAMF7, SLC17A9, SLC1A4, SLC25A12, SLC35B4, SLC38A11, SLC45A3, SLC4A7, SLC5A3, SLC60A2, SLFN13, SLN, SMAD1, SNTG2, SPATA12, SPICE1, SPIN3, SREK1, SRSF11, STAG2, STAMBPL1, STARD5,
STEAP1, STEAP2, SUPT7L, TACR1, TAF4B, TBCAP2, TENT5C, TG, THADA, TIA1, TMC3, TMEM218, TMEM59L, TNFRSF18, TNFRSF25, TOP6BL, TPBG, TRAF3IP3, TRAF5, TRIT1, TRPA1, TSHZ2, TTC14, TTC39C, TUT4,
UBA5, UBASH3A, UBN2, UGT1A4, UHRF2, URB1, USP45, VAMP1, VRK3, WNT10A, XPO5, ZBED5, ZDHHC13, ZNF239, ZNF248, ZNF385D, ZNF507, ZNF521, ZNF680, ZNF688, ZNF701, ZNF711, ZNF780B, ZNF827, ZNF84

Down-regulated or lower (250):
ABC7-42404400C24.1, AC090094.1, ACE, ACTN4, ACVRL1, ADGRL2, ADIPOR2, ADIRF, ADRB1, AFAP1L1, AFF3, AGER, AK1, ALPL, AMOTL2, ANXA3, ARAP3, ARC, ARHGAP31, ARHGAP6, ARHGDIA, ARHGEF10, ARHGEF26, ARHGEF6, ARL8A,
ARRB1, AVPI1, B3GALNT1, BMP2, BMPR2, BTNL3, BTNL8, BTNL9, C14orf132, C1orf198, CA2, CALCRL, CASKIN2, CAV2, CAVIN2, CCBE1, CD55, CDC42EP1, CDH5, CEMIP2, CGNL1, CLEC3B, CLIC3, CNN2, CREB3L1,
CRIM1, CRY2, CSF3, CTIF, CTNNBIP1, CXCR2, CYP51A1, CYS1, DENND3, DKK2, DLC1, DUSP8, ECHDC3, EDNRB, EFNB2, ENG, EPAS1, ESAM, ESM1, ETS2, FAM107A, FAM167A, FCN3, FLT4, FOXF1,
FRAS1, FURIN, FXYD6, GALNT13, GCOM1, GDF10, GGTLC1, GPX3, GRIA1, GRK5, GUCY1A2, HDAC5, HECW2, HEG1, HEYL, HHIP, HLA-E, HMGCS1, HPCAL1, HPGD, HSPA1B, HSPB8, HYAL2, ID1, IDI1,
IFI27, IFIT3, INMT, INSIG1, IRS2, ITGA3, ITLN2, ITPRIP, JCAD, JDP2, KCNMB4, KIAA0040, KIF1C, KLF11, KLF7, LAMA3, LAMC3, LATS2, LDLR, LGALSL, LIFR, LMCD1, LMTK1, LNX2, LRP4,
LRRC32, LTBP4, MAP2, MAP3K11, MAP7D1, MAPK4, MATN3, MGAT3, MID1IP1, MIDEAS, MSMO1, MVD, MYH10, MYO1C, MYO7B, MYRF, MYZAP, NCKAP5, NDRG4, NEBL, NEO1, NHERF2, NMUR1, NPR1, OLFML2A,
OTULINL, P2RY1, P3H2, PAK4, PALD1, PALM2AKAP2, PAPSS2, PCDH1, PCDH12, PCDHGB5, PCYOX1, PDGFB, PDZD2, PGM1, PHACTR2, PKNOX2, PPDPF, PRKCE, PRX, PTN, PTPN21, PTPRB, PXDC1, QKI, RAB11FIP1,
RALA, RAMP2, RAMP3, RARRES2, RASIP1, RDX, RGCC, RGS9, RNF128, RNF144B, RNF182, ROBO4, RP11-391J13.1, RP11-598O12.1, RRAS, RTKN2, S1PR1, SASH1, SDE2, SDR16C5, SEMA3G, SEMA5A, SEMA6A, SERTAD1, SERTM1,
SH2D3C, SHISA3, SLC19A3, SLC39A8, SLC44A2, SLC6A14, SLC6A4, SLCO2A1, SLIT2, SMAD7, SNX18, SOSTDC1, SOWAHC, SP6, SPOCK2, SPRING1, SPTBN1, SREBF2, STARD13, STARD8, STX11, STXBP6, TAL1, TAMALIN, TCIM,
TEK, THBD, TINCR, TJP1, TLNRD1, TMEM100, TMEM204, TNFAIP1, TNNC1, TNS3, TOLLIP, TSPAN12, TSPAN13, UNC5B, UPK3B, VAT1, VEGFC, VEGFD, VIPR1, VSIG2, WBP2, WFS1, WWC2, WWC3, ZNF704

Study: GSE83717
